# Debio-1347

Organism: Homo sapiens
Source: Enrichr library Proteomics Drug Atlas 2023
Set type: proteins whose abundance changes after treatment with a compound
Resource: https://www.nature.com/articles/s41587-022-01539-0

Up-regulated or higher (145):
TNFSF9, FAS, NR4A2, CKAP2L, SGSH, RRM2, MOCOS, ANLN, TM7SF3, ZBTB5, TP53I3, FLNC, TP53, EPN3, JUNB, E2F7, INAVA, P2RX4, INCENP, LAMB3, SFN, AZGP1, TAP1, SGO1, HECW2,
RHOD, TMEM40, KMT2B, FSTL3, NRP1, CST6, PLAU, NANP, PCK2, BAX, GPD1, LAMA3, FLCN, SLC39A3, VAMP4, TIMP1, PTPDC1, NGFR, PRKD3, CDCA5, B3GNT3, ATXN7L2, PAAF1, TGM2, LRRCC1,
TCEA3, TTC17, EPPK1, PPM1D, FDXR, TACC3, TAX1BP1, SERPINB5, HNRNPK, TK1, NIBAN1, FLYWCH1, MPRIP, MAFF, PLEKHB1, MGLL, COQ8A, CCND1, LAMC2, ITPRIP, POLH, FOSL2, PLD6, IGFBP6, DNAH6,
INPP5J, RFNG, RRM2B, CKAP2, CAPRIN2, CD82, MYO15B, ABCA2, IKBIP, SLC25A4, GLUL, ERGIC2, NTPCR, DUSP4, ITPKA, TROAP, PHLDA3, TNS1, CRYBG2, RASSF3, NUDT14, RAB27B, RRN3, MDM2, PRDM11,
LRR1, HSPA12A, DUSP5, UPP1, TPX2, F13A1, SLC12A4, IL17RB, DNASE1L1, CPA4, WNT10B, DGKA, APOL2, SYTL3, CCND3, TP73, FOXM1, NDRG1, RINL, FKBP1A, RAET1G, APOBEC3C, DDB2, SMTN, CDKN1A,
SERPINE1, DPYSL4, DUOX1, CSRP2, PI4K2A, RBM4B, PSTPIP2, ANKRD2, FHL2, ABCB6, NAA80, MAPKBP1, CD81, TNFRSF10B, SULF2, KIAA0513, ENC1, STK17A, MORC4, PLIN2

Down-regulated or lower (142):
CDC6 RBM34 ANKRD36C ANKRD52 DCAF13 FAAP24 ORC1 DNTTIP2 WDR46 ZKSCAN2 NIFK VGF RPS4Y1 AZIN1 G2E3 BMPR2 DERPC NOP53 NOL7 NSA2 MSANTD3 RRP12 DDX52 GAS2L3 PUM3
RIOK2 ZNF276 BYSL CYP1A1 MIDN RRP36 CCNI CDC25A NOS1 ODC1 CCDC137 KMT2C ANKRD13D ZC3H3 UTP14A ZNF286A LTV1 ZFHX4 SMAD3 PDE4B TIGD5 NOP16 SURF6 RIOK3 DDX54
ZCCHC9 SLC35F3 SRFBP1 DENND5B ASB3 RBM19 RPS19BP1 FCF1 ZNF770 SDHAF4 SLC38A2 ZNF431 RSL1D1 HMGCR SUPT7L DDX27 WSB1 FBXL17 CCDC59 TRAIP DDX49 CSNK1G3 H1-2 UTP20 DUSP6
FBXO5 ADGRF1 DDX24 RPL22L1 KCNAB2 SCD R3HDM4 UTP11 MID1IP1 TGDS SMIM19 RPS29 GNL3 FAM111A TSPYL1 PNO1 SPEG RPL7L1 HNRNPA1 POLR1D WDR74 NECTIN3 MT1F CDT1 EYS
ZNF354A SYT1 RGN HOXA7 AMD1 CEP70 EBNA1BP2 CHKA RABGAP1L PARPBP MSMO1 ATF6B UTP18 RHOBTB3 PDCD11 KMT5A ZNF302 PCMTD1 DDX56 UTP6 PDP1 RNF141 FDFT1 ZNF12 ZRANB1
CDK6 PTMA E2F2 SLC7A11 ZNF460 GNL2 ZNF580 PSRC1 STC2 TSSC4 CBX6 RPF1 FAR2 EREG BMS1 ETNK1 TIAM2
